Organism: Mus musculus
Source: Enrichr library RNAseq Automatic GEO Signatures Mouse
Set type: genes differentially expressed between conditions of a GEO RNA-seq study

Up-regulated or higher (250):
Etnk1, Islr2, Ctsd, Tead4, Prx, Acsbg3, Repin1, Chmp3, Bahcc1, Washc2, Selenow, Eif2s3y, Gm8186, Mt1, Pcolce, B2m, Lrch4, Tia1, Rhox5, Idh2, Trh, Mfsd1, Mthfd2, Hsp90aa1, Ptch1,
Fabp3, Sft2d2, Hjurp, Mat2a, Nfatc4, Abcc4, Patl2, Rasgrp2, Rest, Htra1, Mogs, Ino80b, Got1, Stmn3, Bmp4, Zfp553, Gpt2, Actb, Hk2, Nnt, Cnbp, Pou4f2, Lamp1, Id2, Gpbp1l1,
Rnf213, Sash1, Immt, Smyd5, Suclg1, Hmgxb4, Pltp, Sfi1, Lrrc34, Ptcd3, Isy1, Aim2, Dtx1, Grtp1, Styxl2, Mocs1, Eif2ak3, Atp6v0c, Kank2, Sqstm1, Afap1, Mroh1, Tom1, Dlgap3, Phf19,
Ly75, Serpinb6c, Alpk3, Parvb, Hexa, Ctsl, Phf11d, Abca1, Cds2, Shkbp1, Frem2, Cdkn1c, Cd63, Ahnak2, Bhlhe40, Slc25a36, Nabp1, Gabarap, Adipor1, Gcfc2, Dmbx1, Sod2, Ptgr1, Sox1, Sfrp1,
Cbr3, AC149090.1, Cd81, Uty, Usp39, Myrf, Ctsa, Elmo1, Spta1, Dst, Rtel1, Ftl1, Shisa2, Grn, Timcc, Cst3, Klhl24, Tmem39a, Tamalin, Mindy1, Chkb, Ahnak, Btg1, Etv5, Fth1,
Ctdsp2, Ckb, Cct7, Sox11, Pole4, Hspg2, Dusp4, Igf2r, Zbed6, Ldhb, Mob1a, Rhobtb2, Ddx3y, Nkx6-3, Pcyox1, Mest, Zfp638, 0610030E20Rik, Impact, Dbn1, Aup1, Anxa4, Pcbp1, mt-Co1, Septin1,
Tpp1, Vat1, Pros1, Obsl1, Mrpl19, Spp1, Rnf181, Cstb, Nipsnap1, Tfcp2l1, Myh9, Ifitm3, Fxyd6, Rab31, Shc1, Cd24a, Pakap, Dock6, Apoe, Exoc6b, Nr0b1, Fstl1, Rragd, Hspb8, mt-Co2,
Wdfy1, Gramd1a, Dusp11, Gaa, Alg13, Cat, Kdm3a, Sh3bgrl, Cnn3, Slc44a1, Tns3, Nol4l, Spr, Uap1l1, mt-Co3, Tgoln1, Plaur, Rpl10l, Stard8, Cnot8, Nrp2, Gnpda1, Abcc5, Dctn1, Ccn2,
Cotl1, Wbp2, Gm29216, Spata31d1b, Npc2, Dact2, Sat1, Kif26a, Nf2, Ngfr, Eif4g3, Rmnd5b, Apela, Zbtb7c, Kcmf1, Gm17131, Mras, Ca13, Krcc1, Utrn, Polr1a, Pea15a, AC152063.15, Renbp, Tbc1d17,
Phlda2, Rsrp1, Cavin1, Fignl2, Mt2, Rmnd5a, Tuba4a, Prrc2b, Lzts2, Tgfbi, Prps2, Aard, Golm1, Fam107b, Fn1, Septin9, Lama5, Atp1b1, Map4k4, Gstm2, Snrpg, Fem1b, Slc38a7, Tmsb10, Nfu1

Down-regulated or lower (250):
Inhbb, Ermp1, Npm1, Yes1, Prep, Bex1, Sox2, Ak2, Xtbd1, Spint2, Rplp1, H1f0, Lmo4, Snx5, Tfpi, Ybx3, Cdh1, Dpp4, Ube2e1, Notum, Rab25, Ddx21, Ccne2, C77370, Ccnd1,
Gfod1, Eps8, Mlf2, Cobl, Hmox1, Gart, Fjx1, Scd1, Sult4a1, CAAA01147332.1, Ehd4, Uchl1, Hsf2bp, Rpl24, Rpl28, Tenm3, Pck2, Erbb3, Esrp1, Hmga1b, Rpa1, Rcl1, Tuba3a, Hmgn1, Eif1ax,
A930004D18Rik, Stmn2, Lrp2, Zbtb32, Rpl22l1, Fscn1, Flnb, Cmtm4, Bcap29, 4930447C04Rik, Srm, Ubqln1, Ssbp4, Itga9, Dstn, Zfp992, Cecr2, Ung, St14, Tmem79, Cibar1, Map1b, Acad9, Rnf39, Eef2,
Zfp518a, Nsf, Slc16a3, Urah, Slc25a15, Braf, Hook1, H2ax, Ipo5, Grsf1, Rrp9, Baz2b, Cdk2ap1, AI314180, Psat1, Ptprf, Hsph1, Sptbn2, Nap1l1, Bnipl, Srl, Sall3, Mtap, Tubb5, Tcea3,
Nfkb1, Sfn, Eif3l, Kpnb1, Cnpy1, Phlda1, Adap1, Epcam, Nr5a2, Gtsf1l, Smpdl3b, Pgrmc1, Hsd17b14, Castor1, Bop1, Nsun2, Tgm3, Tmem40, Cripto, Rbfa, Isyna1, Psmb10, Klf4, Gldc, Rad23b,
Klhl13, Tubb3, Set, Ebna1bp2, Tex14, Dapk1, Ptk2b, Utf1, Cdkn2a, Mycn, Odc1, Lamc2, Ubxn2a, Ldha, Adgrl1, Ptbp3, Slc7a5, E2f8, Rpl7a, Dnajb6, Hopx, Ap1m2, Dsg2, Pura, Nherf1,
Notch4, Rpl27, Nphs1, Rex2, Nav1, Brca2, Trim44, Cyp2s1, Ppfibp1, Ccdc112, Ints8, Ran, Mideas, Myo5a, Eif2s3x, Rab15, Egr1, Gpx2, Foxp4, Actn3, L1td1, Meis2, Pkp2, Ppp2r5a, P4hb,
Ca2, Dnmt3l, Acaca, Esyt1, Gm15459, S100a10, Morf4l2, Sox12, Zfp600, Grk6, Eps15, Pclaf, Ass1, Tex19.1, Rnf17, Anp32a, Samhd1, Elovl6, AI661453, Smad7, Grhl1, Rtn3, Hspa8, Me1, Npm3,
Zfhx2, Slc7a1, Man1a2, Tfdp1, Nxn, Eif6, Sigmar1, Akr1b1, Scd2, Nudt4, Epop, Tgm1, Grhl2, Rhob, Zfp740, Umps, Fasn, Ppp2r1b, Peg10, Rpl36al, Dpy19l4, Syce2, Lamb1, Rcor2, Pla2g1b,
Cenpm, Mybbp1a, Grb7, Kcnk1, Bag3, Trim28, Tcfl5, Ak4, Slc66a2, Acsl5, Dynll2, Virma, Impdh2, Cdc50b, Dnmt3b, Pabpc4, Lrrn2, Ydjc, Ahcyl, Slc16a6, Pdia6, Ppa1, Gm10053, Slc38a4, Pycr3

Set: Bmal1 Coordinates Energy Pluripotent GSE133908 1
Study: GSE133908
